Set: LJP006 BT20 24H-sorafenib-10
Species: Homo sapiens
Database: Enrichr library LINCS L1000 Chem Pert
Set type: genes differentially expressed after treatment with a drug or compound
Resource: https://clue.io/

Up-regulated or higher (86):
CTH, DDX10, EAPP, S100A14, SNHG32, GLRX, ATF3, RBCK1, TRIB3, HMOX1, EIF1AY, BHMT2, BCL2A1, EIF4EBP1, S100P, CHI3L1, DDIT4, JAG1, CBS, HBB, SPRY2, AMDHD2, DDIT3, EGFR, GARS1,
XBP1, VEGFA, MICAL2, COL14A1, SSBP2, KRT81, AGT, NAMPT, NFIL3, CTSL, GRB10, EPRS1, CARS1, GADD45A, SLC7A11, PYCR1, ATF4, PLAUR, XPOT, GFPT1, ANK3, FAS, CHAC1, C5AR1, TNNT1,
AARS1, GDF15, WIPI1, NUPR1, CTBS, DNAJB9, DEFA4, MUC5B, PSAT1, NUCB2, HSPA1A, ASNS, YARS1, ARG1, CD9, PNKP, KDM5D, CDKN1A, PCK2, PHGDH, SHMT2, ELANE, IL1R2, DUSP6, RPS4Y1,
PPBP, SARS1, SERPING1, CCND2, DDX3Y, STX1A, ARHGEF2, IGKV4-1, FOSL1, CEBPG, PHLDA1

Down-regulated or lower (79):
ADAM10, ADD3, ARL6IP1, ASPM, BAMBI, BIRC5, BZW2, C6orf62, CADM1, CAV1, CCNF, CDC20, CENPA, CLIC3, CNP, CRABP2, CRYBG1, CXCL14, CYBA, DAG1, DBI, DHRS2, EFEMP1, ENO1, FABP4,
GATA3, GATM, GPRC5A, GTSE1, H2AZ2, H4C3, HMGN3, HPGD, ID3, IGFBP5, KCTD12, KIF20A, KPNA2, KRT14, KRT17, KRT5, LAP3, LGALS3BP, LMNB1, LOXL2, MARCKS, MARCKSL1, MEGF9, MKI67, NEDD9,
NFIB, NRIP1, NUP210, NUSAP1, PCDH7, PDLIM1, PEG10, PGAM1, PIP, PLCB3, PLK1, PRKAR2B, PRKCD, PTMA, PTTG1, RRM2, S100A7, SCD, SGK1, SPOCK1, TIPARP, TMPO, TMSB15A, TNFSF10, TRIM14,
TUBB3, TUBB4B, VCAN, XIST
